BAY1125976_A-172
Homo sapiens, Harmonizome dataset Tahoe Therapeutics Tahoe 100M Perturbation Atlas

BAY1125976 perturbation in A-172 cell line (Tahoe Therapeutics)

Set type: drug perturbation
Association: gene-drug perturbation associations by differential expression of gene following drug perturbation
Measurement: gene expression by RNA-seq

Increased expression (100):
HSP90AB1, MYH9, HSP90B1, HSPA5, MT2A, HNRNPA2B1, VIM, PTMA, TPM3, HSP90AA1, TMSB10, ENO1, CALR, FSTL1, ASPH, TMSB4X, CALM2, HDAC9, PPP1R15A, AHNAK, NAP1L1, STAT1, SPTBN1, YWHAZ, PLEC,
NPM1, NFE2L1, SPTAN1, PALM2AKAP2, CENPF, RPL37A, HNRNPH1, DSPP, FLNA, RPS3, DCBLD2, PLOD2, SRRM2, RPL23, MSN, SET, RPL26, PKM, LDHA, ABL2, COL3A1, ARL6IP1, LMNA, CALM1, MDM2,
MPRIP, NUCKS1, EEF2, CAVIN1, APP, MAP1B, PRRC2C, CANX, SON, SP100, RPLP1, MYL6, TPM4, LAMC1, RPS12, RPL35, RPS8, EIF1, RPS19, CD44, MKI67, EXT1, DNAJC5, RACK1, TPT1,
RPL12, ACTG1, PDIA3, TPI1, HNRNPA1, RPS6, RPS17, RPLP2, YWHAE, SKP1, RPL36, ALCAM, TOP2A, PRSS23, HSPD1, HSPA8, MCFD2, HIVEP2, RPL31, PARP14, VCL, EIF3A, RPL19, RPL3, RPS15A

Decreased expression (100):
- IGFBP3 (insulin like growth factor binding protein 3)
- GAPDH (glyceraldehyde-3-phosphate dehydrogenase)
- SPARC (secreted protein acidic and cysteine rich)
- ABCA1 (ATP binding cassette subfamily A member 1)
- NDRG1 (N-myc downstream regulated 1)
- LOX (lysyl oxidase)
- DLG1 (discs large MAGUK scaffold protein 1)
- ZFP36L1 (ZFP36 like 1 zinc finger CCCH-type)
- SERPINE1 (serpin family E member 1)
- LOXL2 (lysyl oxidase like 2)
- UBC (ubiquitin C)
- SEMA5A (semaphorin 5A)
- ABI3BP (ABI family member 3 binding protein)
- PODXL (podocalyxin like)
- TRIO (trio Rho guanine nucleotide exchange factor)
- AUTS2 (activator of transcription and developmental regulator AUTS2)
- TIMP2 (TIMP metallopeptidase inhibitor 2)
- P4HA1 (prolyl 4-hydroxylase subunit alpha 1)
- AKT3 (AKT serine/threonine kinase 3)
- COL8A1 (collagen type VIII alpha 1 chain)
- MSI2 (musashi RNA binding protein 2)
- FTH1 (ferritin heavy chain 1)
- COL1A2 (collagen type I alpha 2 chain)
- IFIT2 (interferon induced protein with tetratricopeptide repeats 2)
- CD109 (CD109 molecule)
- FBN1 (fibrillin 1)
- THBS2 (thrombospondin 2)
- SOD2 (superoxide dismutase 2)
- SLC5A3 (solute carrier family 5 member 3)
- ELL2 (elongation factor for RNA polymerase II 2)
- ZC3HAV1 (zinc finger CCCH-type containing, antiviral 1)
- ITGA5 (integrin subunit alpha 5)
- GOLGA4 (golgin A4)
- BHLHE40 (basic helix-loop-helix family member e40)
- CD99 (CD99 molecule (Xg blood group))
- RUNX1 (RUNX family transcription factor 1)
- MARCKS (myristoylated alanine rich protein kinase C substrate)
- MRPS6 (mitochondrial ribosomal protein S6)
- FOSL1 (FOS like 1, AP-1 transcription factor subunit)
- SUCNR1 (succinate receptor 1)
- TPM1 (tropomyosin 1)
- PHLDA1 (pleckstrin homology like domain family A member 1)
- HELZ (helicase with zinc finger)
- MEIS2 (Meis homeobox 2)
- EPAS1 (endothelial PAS domain protein 1)
- RTN4 (reticulon 4)
- SH3BP5 (SH3 domain binding protein 5)
- KDM5B (lysine demethylase 5B)
- OGA (O-GlcNAcase)
- KLF7 (KLF transcription factor 7)
- FNDC3B (fibronectin type III domain containing 3B)
- RNF24 (ring finger protein 24)
- DCLK2 (doublecortin like kinase 2)
- TNFRSF10B (TNF receptor superfamily member 10b)
- PFN1 (profilin 1)
- HILPDA (hypoxia inducible lipid droplet associated)
- MT1X (metallothionein 1X)
- MMP12 (matrix metallopeptidase 12)
- ZBTB20 (zinc finger and BTB domain containing 20)
- TAGLN2 (transgelin 2)
- SERPINE2 (serpin family E member 2)
- ADAM9 (ADAM metallopeptidase domain 9)
- P4HB (prolyl 4-hydroxylase subunit beta)
- ZNF207 (zinc finger protein 207)
- WTAP (WT1 associated protein)
- C1D (C1D nuclear receptor corepressor)
- DPYSL3 (dihydropyrimidinase like 3)
- TAPBP (TAP binding protein)
- B4GALT5 (beta-1,4-galactosyltransferase 5)
- P4HA2 (prolyl 4-hydroxylase subunit alpha 2)
- INSIG2 (insulin induced gene 2)
- ADAM17 (ADAM metallopeptidase domain 17)
- SOX9 (SRY-box transcription factor 9)
- MYADM (myeloid associated differentiation marker)
- NPEPPS (aminopeptidase puromycin sensitive)
- ADAMTS6 (ADAM metallopeptidase with thrombospondin type 1 motif 6)
- TFPI (tissue factor pathway inhibitor)
- ANXA2 (annexin A2)
- LPCAT2 (lysophosphatidylcholine acyltransferase 2)
- TGFB1 (transforming growth factor beta 1)
- CNOT2 (CCR4-NOT transcription complex subunit 2)
- INSIG1 (insulin induced gene 1)
- MXI1 (MAX interactor 1, dimerization protein)
- SSBP2 (single stranded DNA binding protein 2)
- ADM (adrenomedullin)
- TANC2 (tetratricopeptide repeat, ankyrin repeat and coiled-coil containing 2)
- DIRAS3 (DIRAS family GTPase 3)
- BIRC6 (baculoviral IAP repeat containing 6)
- MAP3K2 (mitogen-activated protein kinase kinase kinase 2)
- KCTD9 (potassium channel tetramerization domain containing 9)
- MARCHF6 (membrane associated ring-CH-type finger 6)
- ABCC4 (ATP binding cassette subfamily C member 4 (PEL blood group))
- RICTOR (RPTOR independent companion of MTOR complex 2)
- SORBS2 (sorbin and SH3 domain containing 2)
- POTEF (POTE ankyrin domain family member F)
- GARS1 (glycyl-tRNA synthetase 1)
- TAX1BP1 (Tax1 binding protein 1)
- SLC38A1 (solute carrier family 38 member 1)
- MEF2D (myocyte enhancer factor 2D)
- NFIX (nuclear factor I X)
